# LJP005 HCC515 24H-AZD-6482-10

Organism: Homo sapiens
Source: Enrichr library LINCS L1000 Chem Pert
Set type: genes differentially expressed after treatment with a drug or compound
Resource: https://clue.io/

Up-regulated or higher (30):
- ALDH2 (aldehyde dehydrogenase 2 family member)
- BEX1 (brain expressed X-linked 1)
- CA12 (carbonic anhydrase 12)
- CD24 (CD24 molecule)
- CHI3L1 (chitinase 3 like 1)
- COL4A6 (collagen type IV alpha 6 chain)
- CXCL13 (C-X-C motif chemokine ligand 13)
- CXCL9 (C-X-C motif chemokine ligand 9)
- CXCR4 (C-X-C motif chemokine receptor 4)
- CYP4B1 (cytochrome P450 family 4 subfamily B member 1)
- FGG (fibrinogen gamma chain)
- H2AC6 (H2A clustered histone 6)
- H2BC5 (H2B clustered histone 5)
- IGHM (immunoglobulin heavy constant mu)
- ITGA3 (integrin subunit alpha 3)
- LGALS3BP (galectin 3 binding protein)
- LTA4H (leukotriene A4 hydrolase)
- PPOX (protoporphyrinogen oxidase)
- RAB4A (RAB4A, member RAS oncogene family)
- RIPOR2 (RHO family interacting cell polarization regulator 2)
- SCD (stearoyl-CoA desaturase)
- SCPEP1 (serine carboxypeptidase 1)
- SH3TC1 (SH3 domain and tetratricopeptide repeats 1)
- SLC38A1 (solute carrier family 38 member 1)
- SNN (stannin)
- ST3GAL5 (ST3 beta-galactoside alpha-2,3-sialyltransferase 5)
- STXBP1 (syntaxin binding protein 1)
- TNS3 (tensin 3)
- TYMP (thymidine phosphorylase)
- WDTC1 (WD and tetratricopeptide repeats 1)

Down-regulated or lower (39):
- AEBP1 (AE binding protein 1)
- AGTR1 (angiotensin II receptor type 1)
- AKAP12 (A-kinase anchoring protein 12)
- BHLHE41 (basic helix-loop-helix family member e41)
- BID (BH3 interacting domain death agonist)
- CCND2 (cyclin D2)
- CD99 (CD99 molecule (Xg blood group))
- CDC45 (cell division cycle 45)
- CDKN2A (cyclin dependent kinase inhibitor 2A)
- COL15A1 (collagen type XV alpha 1 chain)
- CXCL8 (C-X-C motif chemokine ligand 8)
- DLK1 (delta like non-canonical Notch ligand 1)
- DTL (denticleless E3 ubiquitin protein ligase adapter)
- ERAP2 (endoplasmic reticulum aminopeptidase 2)
- G0S2 (G0/G1 switch 2)
- GRIA2 (glutamate ionotropic receptor AMPA type subunit 2)
- IGF1 (insulin like growth factor 1)
- IGFBP3 (insulin like growth factor binding protein 3)
- IL6 (interleukin 6)
- INHBA (inhibin subunit beta A)
- INPP4B (inositol polyphosphate-4-phosphatase type II B)
- ITM2A (integral membrane protein 2A)
- LRRN3 (leucine rich repeat neuronal 3)
- LTF (lactotransferrin)
- LYPLA1 (lysophospholipase 1)
- MRPL19 (mitochondrial ribosomal protein L19)
- NR2F2 (nuclear receptor subfamily 2 group F member 2)
- NSMAF (neutral sphingomyelinase activation associated factor)
- PBK (PDZ binding kinase)
- PDE4B (phosphodiesterase 4B)
- PTX3 (pentraxin 3)
- RANBP1 (RAN binding protein 1)
- RPIA (ribose 5-phosphate isomerase A)
- RRM2 (ribonucleotide reductase regulatory subunit M2)
- SLC39A14 (solute carrier family 39 member 14)
- STAR (steroidogenic acute regulatory protein)
- TFF3 (trefoil factor 3)
- TMEM47 (transmembrane protein 47)
- TYMS (thymidylate synthetase)
